Set: Acetaminophen-486 mg/kg in Corn Oil-Rat-Kidney-3d
Species: Rattus norvegicus
Database: Enrichr library DrugMatrix
Set type: genes differentially expressed in rat or human cells and tissues after a compound
Resource: https://ntp.niehs.nih.gov/drugmatrix/

Up-regulated or higher (303):
Abca2, Acadvl, Acat1, Acsl3, Acsl4, Acss2, Acta2, Acy1, Adora3, Agxt2, Akr1b1, Aldh3a2, Anapc5, Ankrd13c, Araf, Atp1b1, Atp2b1, Atp5f1a, Atp5mf, Atp6v1f, Atp6v1h, Banf1, Bcas2, Bckdk, Bdh2,
Btf3, C1qc, C5h1orf210, Ca2, Calb1, Camk2n1, Cand1, Ccnt2, Ccs, Cd74, Cdc42, Cebpd, Chchd3, Chd1l, Chmp5, Ciao2a, Cisd1, Clcnka, Cnn3, Copb2, Cops6, Cops9, Cotl1, Cox7a2l, Cox7b,
Cp, Cpq, Cryab, Crym, Cryz, Cs, Csde1, Ctsh, Cubn, Cxcl12, Cyp2e1, Cyp4a8, Cyp51, Dars1, Ddi2, Ddit4l, Decr1, Depp1, Dlc1, Dmgdh, Dnaja2, Dpp4, Egf, Ehhadh, Eif5,
Eln, Emc2, Emc3, Ephx1, Ethe1, Etnk1, Ewsr1, Farsb, Fbln5, Flna, Fmo1, Fxyd2, Gadd45a, Gatm, Gclc, Gclm, Ggh, Gk, Glod5, Glyatl2, Gnb1, Gpx3, Gsta2, Gstm1, Gsta3, Gstp1,
Hadh, Hadhb, Herpud1, Higd2a, Hk1, Hmgb1, Hnmt, Hnrnpa1, Hnrnpf, Hnrnpk, Hspa5, Hspa8, Hspbap1, Iah1, Ibsp, Idh3a, Idh3g, Ifrd1, Igfbp5, Immt, Ints13, Ipmk, Irf2bpl, Kank1, Kcna2,
Kdelr1, Khdc4, Khk, Klf15, Kmo, Lamb1, Lamp1, Lamtor2, Lgals3bp, Lmcd1, LOC100910973, LOC120101643, LOC494529, LOC685548, LOC690109, Lrp2, Lrpap1, Luc7l2, Lypla1, Lyplal1, Lyz2, Maf, Map3k12, Marchf6, Mccc1,
Mgp, Mgst1, Micos10, Minpp1, Mrfap1, Mrps23, Mrps28, Mrps35, Mrps5, Msmo1, Mtmr11, Mxd4, Myh9, Ncbp1, Ndel1, Ndufb7, Ndufb8, Ndufs2, Ndufs6, Ndufs7, Nisch, Nit1, Nit2, Nlgn2, Nnt,
Nop53, Osgin1, Pabir1, Pacsin2, Pbld1, Pccb, Pck1, Pdia3, Pdpk1, Pecr, Per1, Pex5, Pfdn2, Pfdn5, Pgk1, Picalm, Pnrc1, Pnrc2, Pold4, Popdc2, Ppp1ca, Ppp1cc, Ppp1r1b, Ppp2cb, Prdx1,
Prpf39, Psat1, Psma2, Psmb4, Psmb7, Psmd3, Psmd4, Pth2r, Pts, Qki, Rab11b, Raly, Ran, Ranbp9, Rarres2, Rbbp7, Rbm25, Rbm39, Resf1, Rida, Rin2, Rpl18, Rpl23, Rpl29, Rpl32,
Rpl35a, Rpl6, Rps10, Rps17, Rps20, Rps5, Rps6, Rps7-ps20, Rps8, Rtl8a, S100a4, Sccpdh, Scp2, Sdcbp, Secisbp2l, Selenof, Sephs1, Septin4, Septin9, Slc22a12, Slc22a2, Slc29a3, Slc37a4, Slc4a4, Slco1a8,
Smndc1, Snn, Snx2, Snx5, Son, Spp1, Spsb1, Srsf11, Srsf5, Stat3, Sub1, Suclg1, Sult1c2a, Tacr1, Tagln, Taldo1, Tarbp2, Tbca, Tceal8, Tgoln2, Timm8a1, Tmem205, Tmem252, Tob2, Tomm20,
Tram1, Tsc22d1, Tsc22d3, Tuba1b, Txndc15, Txnip, Ube2b, Ugp2, UGT1A6, Umod, Upb1, Uqcrc2, Uqcrh, Usp40, Vegfa, Vps29, Wbp1l, Wdr1, Wls, Xylb, Ybx1, Ywhah, Zfand6, Zfp354a, Zfp638,
Zfp746, Zfyve21

Down-regulated or lower (297):
Tbce, Eif2s2, Ltap1, Nek7, Cops4, Glul, Pcca, Cdipt, Grpel1, Cln6, Mpc1, Use1, Snrnp27, Eif4g2, Mrpl16, Ier2, Emc6, Nedd8, Retsat, Rbms2, Acad8, Phb2, Cd63, Anpep, Clpp,
P4hb, Mdh1, Rbp1, Jagn1, Hsbp1, Sostdc1, Sat2, Wsb2, Eef2, Folr1, Fn3k, Psmc2, Rpl10a, Cx3cl1, Sms, Nme2, Plekha6, Dusp7, Mrps25, Tmt1a, Tubb4b, Acadm, Tpsb2, Cmbl, Ntmt1,
Papss1, Smagp, Txn1, Rai14, Adss2, Btg2, Kctd6, Ephx2, Dio1, Atp6v1c1, Pc, Slc19a1, Atp13a1, Trappc10, Snx3, Tsen34, Apoc1, S100a16, Atp5po, Comt, Jun, Slc25a3, Atp5mc3, Ccdc126, Hmgn1,
Ap2m1, LOC103690178, Rab11a, Tmem176a, Babam2, LOC100125365, Cisd3, Pah, Klc4, Vdac2, Dnajc15, Asgr2, Manba, Htra1, Bex3, Rnf10, Mat2b, Prps1, Commd5, Cog2, Hexa, Nsmaf, Gabarap, Coprs, Uap1l1,
Tcp1, Abhd14b, Rps11, Ptprj, Mrpl15, Nherf1, Akr1a1, Fuom, Apoe, Timm23, Prph, Serpina3c, Tmem147, Abhd14a, Srsf3, Prpsap2, Ppfibp1, Eif4a1, Sptbn1, Rnls, Plekhb2, Cbs, Tmlhe, Wdr18, Tpt1,
Tmem14c, Spp2, Fabp1, C13h1orf115, Rack1, Btbd2, Slc3a1, Adamts1, Atp6v0e2, Tagln2, Mmp14, Rbpms2, Gstt3, Nat8f3, Tff3, Rnpep, Tst, Hao2, Bkgd, Bola3, Capn7, Alb, Hdhd2, Sdhb, Jade1,
Eif2s1, Prodh2, Cox14, Timm17a, Cbx6, Psmb3, Id3, Akr7a3, Epcam, Rpl12, Actl6a, Slc40a1, Tspan8, Acadl, Arl6ip5, Ccdc12, Pkig, Sgta, Agpat1, Slc6a18, Psme4, Snx6, Mif, Atp5mc1, Calm2,
Nrep, Nedd4, Ivns1abp, Gdi2, Kgd4, Timm10, Slc6a13, Trim35, Sult1e1, Lamtor1, Fst, Hnrnpm, Ubl3, Arid2, Abcb6, Bckdhb, Adgra3, Paxx, Sertad1, Fbxo7, Pttg1ip, Bola1, Tfam, Gucy1b2, Cox5a,
Pitpnb, Stmn1, Hp, Glmp, Clp1, Fth1, RGD1563521, Mrpl10, Calm3, Pgam1, Mgat3, Ankrd46, Mesd, Sparc, Proc, Rps15, Psma5, Tmem178a, Rpl10, Thada, Fbp1, Cipc, Zfp469, Msrb1, Spry1,
C18h18orf32, Ciapin1, Irak2, Prmt2ip, Cycs, Hmga2, Coa5, Alad, Enpep, Unc5a, Rpl39, Scoc, Plac8, Sert1, Adprs, G0s2, Stt3b, RT1-Da, Fos, Ndrg1, Cuta, C1qbp, Itpa, LOC302085, Atp5mc2,
Haao, Klk1b3, Acyp1, Odc1, Cavin3, Wfdc2, Lzts2, Plau, Mllt6, Aurkc, Eci3, Ndufa3, Nudt16l1, Galnt11, Mpp1, Calml4, Dnpep, Scamp2, Bloc1s2, Apoa1, Sumo3, Aldh6a1, Fbxw5, Dus1l, Rhoc,
Mrpl17, Wdr83os, Zfp36l1, Cxxc5, Baat, Cxcl16, Rbm8a, Tollip, Fcf1, Emc10, Slc22a18, Dgkg, Fkbp1a, Tmed7, Fahd2a, Itprid2, Ndufb5, Cela1, Slc17a5, Tmem126a, Ndufa5, Ndufb11
